Retinoic Myb Adenoid Cystic GSE98007 1
Homo sapiens, Enrichr library RNAseq Automatic GEO Signatures Human

Study: GSE98007
Set type: genes differentially expressed between conditions of a GEO RNA-seq study

Up-regulated or higher (250):
AASS, ABCA1, ABCA6, ABCA9, ABCG1, ACVR1, ADAM12, ADH1C, AHCYL2, ALDH3B2, ANK3, ANTXR2, ANTXRL, APBA1, APOE, AQP5, AR, AREG, ARHGAP26, ARMCX3, ATP10D, ATP2A3, ATRNL1, B3GALT5, B3GNT9,
BARX2, BICC1, BPI, BTG2, C1orf115, C1orf226, CA11, CAMSAP2, CAPN5, CD14, CDC14B, CHD9, CHI3L1, CHST11, CLSTN3, CLU, CLUL1, CMBL, CNTN1, COL4A5, CORO2A, CPEB2, CPQ, CREB5, CSGALNACT1,
CSRNP3, CST3, CTSF, CTSO, CTSS, CYP2J2, DAPK2, DCHS1, DCHS2, DCLK1, DDX60L, DLX5, DNER, DTX3L, ECM2, EEIG1, EFR3A, EGFR, EHD3, EIF4G3, ELAPOR1, ENC1, EPAS1, ERAP2, ETV3L,
EXOC6B, FAM13C, FGF2, FGFBP2, FOXO1, FRY, GAREM1, GDF11, GDPD5, GFRA1, GGT7, GNG7, GPC6, GPRASP2, GPRC5B, GRB10, GSG1L, HDX, HELZ2, HHAT, HLA-C, HMCN1, HYDIN2, IFI44, IFI44L,
IFIT1, IFITM3, IGSF3, IL1R1, INHBB, INSR, IRF9, ITIH6, ITM2C, ITPR2, KALRN, KCNK2, KDM5B, KIAA1755, KIF16B, KMT5B, KRT18P4, LAMA4, LCN2, LGALS3BP, LHFPL2, LLFOS-48D6.2, LRP1, LRP1B, LTBP3,
LY75, MAML3, MAP1LC3A, MDGA2, MEF2A, MGAT5, MPPED2, MR1, MSI2, MX1, MYO5A, NAALADL2, NALCN, NAV3, NBEA, NCDN, NFIA, NIPAL2, NLGN3, NRG2, NTRK2, OAS2, OAS3, OAZ2, OBSCN,
OLFM4, PARP10, PARP14, PCDHA4, PCDHAC2, PCDHGB1, PCDHGB2, PDCD4, PIGR, PIK3R1, PITPNC1, PLA2R1, PLEKHB1, PLPP3, POU2AF3, POU3F3, PPM1L, PPP1R1B, PRSS33, PTGIS, PTPRJ, PTPRS, PTPRZ1, PWWP3B, RAB30,
RASSF10, RERG, RGL1, RHOBTB3, RHOU, RNASE1, RND2, RNF11, RNF150, RNF152, RP11-466H18.1, RP5-1187M17.10, RYR2, S100B, SAMD12, SAMD9, SCN2A, SEMA3D, SEMA4B, SEMA6D, SERPINB9, SERPING1, SESTD1, SEZ6L2, SFRP1,
SGCD, SH3PXD2A, SHC2, SHROOM4, SLC16A2, SLC24A3, SLC35D2, SLC35F3, SLC44A5, SLCO1A2, SLPI, SNORC, SRPX2, SSPN, ST8SIA1, STEAP2, STMN3, SUSD5, SYNJ2, SYNM, TANC2, TAPBP, TECPR2, TF, TFAP2C,
TGFBR2, THSD7A, TIMP3, TMEM150C, TMTC1, TNIK, TOP1, TOX3, TP53INP1, TRANK1, TRIM22, TSPAN7, TTC28, TTYH2, TUBA1A, UST, VIT, VPS13C, WNT2B, YPEL2, ZFHX3, ZG16B, ZIC5, ZNF467, ZNF516

Down-regulated or lower (250):
AAAS, ABHD11, ALCAM, ANLN, APOBEC3B, APOLD1, ARHGAP11A, ASF1B, ASPM, ATAD5, AUP1, AURKA, AURKB, B4GALNT3, BANP, BIRC5, BRCA1, BRCA2, BUB1, BUB1B, BUD13, C1QL3, C21orf58, CACHD1, CAVIN3,
CBX2, CCNA2, CCNB2, CCNB3, CDC20, CDC25C, CDC45, CDCA2, CDCA3, CDCA4, CDCA5, CDCA7, CDCA8, CDK5RAP3, CDT1, CENPA, CENPE, CENPF, CENPH, CENPI, CENPM, CENPU, CEP55, CHAF1B, CHTF18,
CIAO3, CIT, CKAP2L, CKB, COLGALT1, COMTD1, CYBC1, DCAF15, DDX11, DDX39A, DEPDC1, DEPDC1B, DHPS, DIAPH3, DLGAP5, DNA2, E2F1, E2F2, E2F7, E2F8, ECT2, EME1, EMP1, ESPL1, FAM107A,
FANCA, FANCD2, FANCG, FASTK, FBXL6, FHOD3, FIRRM, FJX1, FOXM1, FOXRED1, GAS2L3, GASK1B, GPAT3, GRHL3, GTF3C5, GTSE1, H1-3, H1-4, H1-5, H2AC11, H2AC13, H2AC15, H2AC16, H2AX, H2BC11,
H2BC12, H2BC12L, H2BC13, H2BC14, H2BC15, H2BC17, H2BC21, H3C10, H3C11, H3C2, H3C4, H3C7, H3C8, H4C1, HASPIN, HAUS5, HES4, HES6, HJURP, HMGB2, HMMR, HPDL, HSD17B8, HYLS1, IL17RC,
IL17RE, INCENP, IQGAP3, KCNG1, KIF14, KIF15, KIF18A, KIF18B, KIF20A, KIF22, KIF23, KIF2C, KIF4A, KIFC1, KNL1, KNTC1, KRT14, LIG1, LMF2, LRFN4, LTB4R, LYPD1, MAEA, MARVELD1, MAZ,
MCM10, MCM5, METTL17, MKI67, MT1F, MT2A, MUS81, MVK, MXD3, MYBL1, MYBL2, NCAPD2, NCAPG, NCAPH, NCAPH2, NDC80, NEK2, NEMP1, NEURL1B, NRM, NSD2, NSMCE4A, NSUN5, NUF2, NUP210,
NUP85, NUSAP1, ORC1, ORC6, PARPBP, PAXX, PDGFRA, PHF19, PIF1, PIM1, PIMREG, PKMYT1, PLK1, PLK4, POLD1, POLQ, PPP1R35, PPP2R3B, PRC1, PRDM13, PRIM1, PRR11, PSRC1, PTGER4, PTX3,
RAC3, RAD51AP1, RAD54L, RECQL4, REEP4, RFNG, RP1-152L7.5, RPUSD3, RRM2, RTKN2, RUMY1, SEPTIN4, SGO1, SKA3, SLC29A1, SLC37A4, SLC44A3, SLC7A5, SNRPA, SPAG5, SPARC, SPC24, ST14, STARD4, STIL,
SUSD4, SYK, TACC3, TCF19, THOP1, TIMELESS, TK1, TMEM100, TMEM163, TPM4, TPX2, TRAF3IP3, TRAIP, TREX1, TROAP, TTK, TUBA1C, TYMS, UBE2C, VEPH1, WDR62, XRCC3, ZBED10P, ZGRF1, ZWINT
